Gene set: Top Neuron-Specific Genes In Humans And Mice PMID29892006
Species: Homo sapiens
Database: Enrichr library HDSigDB Human 2021
Study: PMID:29892006
Set type: gene signatures collected for Huntington's disease research
Resource: https://www.hdinhd.org/

Genes (1007):
VAT1L, KMO, SNAP91, NTN5, NPY1R, MAP2, SPRN, KIAA0319, KIFC2, ARHGDIG, NMNAT2, RUSC1, FBXW7, RAB26, TP73, RASGRP1, NRSN2, HECTD4, RTF1, NBEA, NYAP1, GABRB2, UBE2QL1, FGF12, VIP,
SEPTIN3, SERPINI1, CPEB3, CDKL5, WIPF3, PRKAR1B, MARCHF11, KIF26B, CCNA1, CTXN2, CELF6, PCSK2, GPR149, NAPB, OLFM3, NDNF, SHANK2, PNMA8B, KCTD8, CRYM, BSN, CKMT1A, CAMK4, FSTL4, CAMK2B,
INA, TRIM66, ADD2, NHLH2, CFAP144P1, PDP1, GABARAPL1, SLC12A5, ZDHHC13, KLHL1, P2RX5, FKBP1B, RIT2, RAB3C, GAD1, GUCY1B1, CNNM1, STXBP5L, PENK, CIDEA, INPP5F, CDH12, CNST, DCX, ST8SIA5,
CAMKK1, FAXC, CEP170B, ARX, AK5, ANKRD55, SHISA6, SEMA3A, AMY1C, LPCAT4, AMIGO1, UNC5A, ANKRD34A, ATL1, GIPC2, PTPRT, TMEM200A, RXFP1, DACH2, KCNJ5, DNAL1, PNCK, GFRA4, SLC6A17, ATP6V1H,
AMY2B, XK, NPTN, PNMA2, KCNA3, SLC24A3, NPY2R, CRACD, SV2C, VAX1, NEFM, CNR1, ST8SIA3, FBXO41, TRHDE, GPR26, PREPL, ATP2B1, NDN, NPTX1, WASF1, SCN9A, SYT14, UBE3A, UNC80,
TENM4, MAGI1, SERP2, ACHE, AJAP1, PPP3CA, SLC2A6, HOMER2, SLC27A2, KALRN, BEX1, CHSY3, TMEM191B, FAM78B, LYRM9, B4GALNT4, ANO5, TSPYL4, ATP1B1, SATB1, OXCT1, HSPA12A, CACNA2D3, TAFA2, SYT4,
CLSTN1, ATRNL1, FGF9, KRT12, USP29, CADM3, SVOP, PLEK2, CPNE9, KCNF1, CD24, CHL1, MAP3K9, LHFPL5, PLCXD3, ENO2, SLC4A10, TMEM35A, SLC7A4, PGBD5, ECEL1, KCNA4, SH3YL1, PRMT8, AKAP6,
GNG2, NYAP2, GNAL, STMN2, GABBR2, TSPYL6, ATP6V1A, SPATA2L, NDST4, GFOD1, GJD2, ADAM22, DRC1, FLRT3, SMIM18, CCK, NKX2-1, CNTN4, CALN1, EPHA5, ELAVL2, ERICH3, MARCHF4, CNRIP1, ARMCX5-GPRASP2,
SIAH3, EOMES, PCDHAC2, SLC4A3, GPR158, SNURF, HCRTR2, SNAP25, SLC10A4, HSPA4L, VAMP2, SFXN3, PNMA8A, MDH1, ATP2B2, SMIM17, ATP1A3, DLX6, RIMS2, TUBB2A, JPH3, NME1, SLIT1, KCNAB3, TMEM151B,
CNTN3, MRAP2, HRK, PIK3C2G, MET, NPTXR, UBE2V2, RPH3A, SYT1, LHX9, CNTN5, SLC2A13, PCMT1, JAKMIP1, KANTR, AMY1A, SIDT1, RAB3B, RGMB, TAC1, CNIH3, NDRG3, RASD2, ZFP92, CHRNA7,
PROK2, CDH8, NECAP1, STAP1, MYH4, CD200, HYLS1, TRPC7, CCKBR, JPH4, SLC38A1, CXXC4, AGTR2, SERTM1, GRIN1, HARS1, GUCY1A2, RBFOX2, SLC35F4, CCSAP, CELF4, SYT7, MAGEE1, CPNE5, SLC5A7,
BNIP5, CORO6, EFNA5, SLC7A14, AP3M2, MEAF6, SCN7A, GPRASP1, GRIK2, ZDBF2, BMERB1, L1CAM, HCN4, GPR22, LIN7B, STAU2, DOC2A, NEFH, KRT222, HDGFL3, ERC2, LYSMD4, CCL27, SLCO4C1, CORT,
SLC6A7, ELOVL4, KCNJ6, NECAB1, HDAC9, PALM3, LHX5, CAMTA1, SRRM4, GPR151, FHOD3, RALYL, LHX6, CPLX3, CREG2, CDK5R1, CFAP36, CGN, ADCY1, FBXL16, SYTL5, OXR1, LRTM1, SLN, STMN3,
CELF5, HTR2C, CAMKV, DUSP14, SLC18A3, PAK6, L3MBTL1, AGBL4, TMEM191C, NXPH2, KCNAB1, AP1S2, GABRA1, THRB, CPNE7, ROBO2, HS6ST3, RYR2, SGTB, PRKCE, VWC2L, SYN1, PTPN5, CDK14, PTH2R,
FRRS1L, CNKSR2, PRKAR2B, CYP4X1, SNX16, CHRNB2, KCNB2, TMEM169, RAB9B, DLGAP2, CNTNAP4, HERC3, SYP, STXBP1, DRD1, SAMD3, RIPOR2, GDF5, PEG3, PLCB1, ZNF483, KIT, PGM2L1, MTMR7, PDE11A,
NRXN3, MCHR1, REM2, DZIP3, TMX4, CFAP144, EPM2AIP1, BAG4, UBQLN2, EPHA7, FBXO16, BEND4, GPRIN1, OPRK1, SNRPN, CHRNA6, SUSD4, SP9, NEGR1, GPRASP2, ANKRD35, REPS2, RTN1, SV2A, GRM7,
CACNG8, UBFD1, UNC5D, THSD7A, COL19A1, CNTNAP2, STAT4, MAP1B, CELF3, USP13, RIMBP2, RIMS4, CLEC2L, FXYD7, DOCK3, RASSF6, TMEM130, CPNE4, IL12RB2, PJA1, PJA2, PARM1, ZMAT4, GPR83, DISP2,
TBC1D30, HTR3B, SEMA4F, NELL2, NSF, LGI2, SCML4, NIPSNAP1, PNOC, GSPT2, PAM, HTR3A, PTPRN2, MYH8, CELSR3, LY6H, ISLR2, DOK6, CBLN1, GRIN2B, MAPK9, NGF, NETO1, GRIN2D, NETO2,
RASGRF1, PCSK1, ARHGAP44, KCNV1, SEZ6, CCDC184, VASH2, FAM163B, ARF3, ZNF804B, GNG3, MINAR1, DIRAS2, KCNQ2, RSPO2, GRM1, MYO5B, PPME1, NKRF, PLPPR3, ATP2B3, CFAP69, VWDE, ATCAY, GLRA3,
KIF5C, CIT, DLX1, AAK1, MAP7D2, INPP4A, PPFIA2, SCN3B, CNTNAP3, KLHDC8A, GABRB3, SLC25A14, DZANK1, NAP1L2, KCNK9, YPEL4, KSR2, GOLGA7B, GAD2, GPR27, SHISA9, MAS1, LINGO2, SYT16, FGF14,
ACTA1, GRM8, SLC38A4, NEUROD2, GRIN2A, EFNA3, INSM2, ZNF821, CHRNA2, OXTR, GREM2, AR, CAMK1G, BHLHE22, PPIP5K1, GRIA1, OPRM1, ST8SIA2, DKKL1, CHRM2, HPCA, PCDHA6, SCG5, WSCD2, LRRC26,
GLB1L2, SST, KLHDC2, INHA, LRP11, TUSC3, PELI3, CLSTN2, SYT13, HS3ST5, GABRA5, CLSTN3, FBXL2, CYRIA, SCAI, KCNMB2, ADCYAP1, SLC4A8, DPYSL5, KCNH1, KCNQ5, PDE10A, SCN8A, ZNF385B, CACNG5,
EPHA6, BEX2, CALY, PLA2G4E, TRIM37, AFF3, IGSF3, NOL4, RGS11, COCH, PPP3CB, CAP2, KIFAP3, KCNIP1, EEF1A2, IL1RAPL2, CHRFAM7A, NELL1, SLC6A15, CKMT1B, NRG3, ANK1, ENTPD3, ELMOD1, DNM1,
RCAN2, ASIC2, SUCLA2, MYL1, IDS, TENM1, SYN2, HMCN2, RGS17, SYT3, KCNAB2, SCN2B, NPAS4, AKAP5, ITGBL1, NXPH4, NOS1AP, NAPG, FKBP3, RGS4, KCNS2, KCNIP4, GRIP1, ZCCHC18, KCNJ3,
PRRG3, CCN3, LAMB3, GPR88, SOBP, TRPV1, GRM5, TFR2, RAPGEFL1, KCNJ9, NEUROD1, INSYN2A, CRH, CELSR2, ASNS, NDRG4, BUB1B-PAK6, CTXN1, PLPPR4, SPINT2, TRPC5, BARHL2, CALB1, NRSN1, TTC9B,
KIAA0513, IGF1, SNX10, LONRF2, TCERG1L, SLITRK4, KIAA1549L, HECW1, GNG4, GRPR, DCAF7, DNM1L, IRS4, AMY2A, EIF4A2, DIRAS1, RNF187, CRHBP, SYN3, SEPTIN6, CSRNP3, PRLHR, EPHA8, MICU3, PRKCB,
MIAT, KCNH7, ADAM23, KLC1, PEG10, SCGN, SRSF12, PLXNC1, LAMP5, RAB6C, RPP25, CPLX1, PHYHIP, NTRK1, PDYN, MADD, LHX1, CHRD, SNCA, CCDC148, SEL1L3, THSD7B, RAB27B, PLEKHA5, IQSEC3,
STAC2, CLVS2, B3GALT2, GDAP1L1, TCEAL5, FGF13, CDR1, FAM169A, ADAM21, MLLT11, RNF207, PITPNM3, ADRA1B, HYDIN, UBAP1L, HPCAL4, LRRC3B, XKR4, RAB3A, GDA, SLC35F3, DMTN, PDE4A, NOS1, CACNA2D1,
CDH7, MAGEE2, MARK1, MAPK10, MMP24, ANKRD42, ELAVL4, COL25A1, CHRM3, ABLIM3, ASB11, NAP1L5, PKNOX2, HTR5A, TH, SCG2, TBR1, ICA1L, GABRD, TRANK1, DPP10, CBLN4, ENC1, HOOK1, GAP43,
ISL1, EPHA3, PRKAA2, GABRG2, SYT10, EML5, UNC13A, TMEM145, RSPO3, RAB6D, GLRA2, BAIAP3, DDX25, KLHL14, DBN1, DNAAF11, CHRNA3, SULT4A1, ATG9B, SLC9B2, OLFM1, MAST1, TRIM46, RBM24, CBLN2,
AFF2, SNHG11, HCN1, CNTNAP3C, SLC17A8, CFAP20DC, LAMC2, ATP5IF1, RGS8, PCDH8, RAB15, CRMP1, RIPK4, CEND1, SYNDIG1L, NRIP3, GDAP1, FAM43B, ATP6V1G2, VWC2, CACNA1E, EPHB6, PACSIN1, FABP3, ADARB1,
PPARGC1B, ARPP21, SAMD12, SYNPR, CHN1, SV2B, PROKR2, STX1A, ZBTB16, AP3B2, USP11, TUBB3, GALNT9, DLX2, PAK3, ARMCX4, KCNC2, B3GALNT1, UCHL1, PTHLH, MAB21L1, CHRNB3, TMEM158, FBLL1, MYO16,
KCNMA1, ERBB4, KCNC1, GALNT17, VSNL1, ABCC8, NRN1, TMEM178A, OSBPL3, TRNP1, AHI1, OLA1, LYPD6B, ZNF711, CRABP1, CDS2, GRM2, BMP3, GALNTL6, SH2D5, MAL2, REEP1, DMXL2, SPTBN4, YWHAG,
TOMM20, CLVS1, CHAC1, CDKL2, PPM1E, FLYWCH2, VGF, PLD5, FAM241B, GABRG3, TMEM59L, ZCCHC12, PCLO, ZNF804A, SCN2A, RAB6A, RBFOX3, XKR7, PTPRN, GPR12, NUMBL, SLC17A7, FAM81A, SLC26A8, GPR135,
MPPED1, LANCL3, CPNE6, DYNC1I1, CRHR1, DLX5, KCNB1, SGSM1, NDST3, DLG3, FNDC9, ARK2C, CYB561, PCDHA8, SYT5, RIMS3, B4GALT6, SLC8A2, GRIK1, GABARAPL3, MME, ADARB2, CADPS, NPY, CACNA1B,
SCN1A, NAP1L3, PCP4, SYT17, TLE2, SPIN1, ANKRD34C, NCDN, DPYSL4, MYT1L, NANOS1, AMER3, ANKRD45, FRMPD3, CDH18, MTUS2, PLCXD2, RUNX1T1, SP8, GNB5, RTL9, CDH9, THY1, FSTL5, RAB6B,
GALNT14, KCTD16, WNT2, YWHAH, LINC02210-CRHR1, CHRM1, NEFL, GRIP2, BCL11A, AMPH, CACNG3, SCAMP1, TEX47, TSPYL1, GOT1, CPLX2, CACNG2, BDNF, PLCZ1, LDOC1, TENM2, ATXN10, TTC3, ZWINT, ACTL6B,
STK32B, SS18L1, TRPC4, CERS6, RBFOX1, HMGCLL1, RELN, SSTR2, SLC32A1, TECTA, LRRC7, CACNA2D2, MICAL2, NWD2, CYFIP2, KCNT2, SLCO5A1, SYNJ1, ELAPOR1, KCNT1, LRFN5, STX1B, FIBCD1, G3BP2, AMY1B,
FAM135B, TAC3, VDAC1, KLHL29, MACROD2, ARHGAP36, SPHKAP, CALM2, NEUROD6, CNTNAP3B, NDFIP1, R3HDM1, RGS6, MAGEL2, BEND6, SYNGR3, LHX8, TCAF1, HTR7, TAGLN3, SORCS3, ZYG11B, SLC17A6, CALB2, MAP9,
LIN28B, FRMPD4, MEG3, FTX, RPS6KA6, PDE1B, IGFBPL1, CHD5, BCL11B, RGS7BP, PTPN3, KCNIP2, CHAT, NEDD4L, RTN4R, SRRM3, SNCB, FBXL21P, PAQR9, TACR1, EPHA10, WDR47, SH3GL2, RESP18, SLC25A22,
VSTM2L, VSTM2A, CHGB, BASP1, SPRYD3, PCDHA4, ZC2HC1A
